# Acetohexamide_NCI-H1792

Organism: Homo sapiens
Source: Harmonizome dataset Tahoe Therapeutics Tahoe 100M Perturbation Atlas
Set type: drug perturbation
Association: gene-drug perturbation associations by differential expression of gene following drug perturbation
Measurement: gene expression by RNA-seq

Acetohexamide perturbation in NCI-H1792 cell line (Tahoe Therapeutics)

Increased expression (100):
AKAP12 LOX TGM2 CD44 HIVEP2 MYC SIPA1L1 NAV2 VMP1 STK38L KSR1 NTN4 FTH1 PALM2AKAP2 EFNA5 FNDC3B PHLDA1 RFFL TFPI IL1R1 PCBP2 ANKRD28 ITGA2 ATP2B4 NR3C1
HIPK2 MAP4K4 AADAC HMGA2 DSCAM DCBLD2 ABTB2 ECE1 MAST4 GFPT2 PITPNC1 SIK3 NFATC2 SRGAP1 ZEB2 SAMD4A SEPTIN9 TNNC1 HUWE1 MYO10 PPFIBP1 LHFPL2 COPA DOCK5 RPL3
MEIS1 TUT7 ZBTB38 IRAK2 MCL1 P4HB HDAC9 RAPGEF2 SMAD3 GAREM1 NEDD4L ZSWIM6 ARHGAP42 HNRNPC CAPRIN2 RNF144A VEGFA DIP2C NOTCH2 FAM219A RERE ARHGAP17 ZC3H12C ADAMTS14 LOXL2
MMAB ATF7 ABL2 WWTR1 FHL2 USP47 VCL GALNT1 SLC4A7 ZFYVE16 ANO6 SRRM2 TAF4B EGFR DAB2 RHCG WNK1 RIMS2 UBE2H MYH9 ARIH1 KDM6A CAMSAP2 TLN1 CUL3

Decreased expression (100):
- TMSB10 (thymosin beta 10)
- NAMPT (nicotinamide phosphoribosyltransferase)
- VIM (vimentin)
- HSPA5 (heat shock protein family A (Hsp70) member 5)
- HSP90B1 (heat shock protein 90 beta family member 1)
- PTMA (prothymosin alpha)
- GAPDH (glyceraldehyde-3-phosphate dehydrogenase)
- FTL (ferritin light chain)
- TFPI2 (tissue factor pathway inhibitor 2)
- RPLP1 (ribosomal protein lateral stalk subunit P1)
- STC1 (stanniocalcin 1)
- ZMYND8 (zinc finger MYND-type containing 8)
- PDE4D (phosphodiesterase 4D)
- PTGS2 (prostaglandin-endoperoxide synthase 2)
- DPYD (dihydropyrimidine dehydrogenase)
- S100A6 (S100 calcium binding protein A6)
- LMAN1 (lectin, mannose binding 1)
- B2M (beta-2-microglobulin)
- LRRFIP1 (LRR binding FLII interacting protein 1)
- GPC6 (glypican 6)
- EIF1 (eukaryotic translation initiation factor 1)
- IER3 (immediate early response 3)
- RPS21 (ribosomal protein S21)
- STAT1 (signal transducer and activator of transcription 1)
- RPS19 (ribosomal protein S19)
- BTG1 (BTG anti-proliferation factor 1)
- RPL35A (ribosomal protein L35a)
- RPS24 (ribosomal protein S24)
- TMSB4X (thymosin beta 4 X-linked)
- CXCL8 (C-X-C motif chemokine ligand 8)
- RBMS3 (RNA binding motif single stranded interacting protein 3)
- NAP1L1 (nucleosome assembly protein 1 like 1)
- WSB1 (WD repeat and SOCS box containing 1)
- TPT1 (tumor protein, translationally-controlled 1)
- SERPINE2 (serpin family E member 2)
- NRG1 (neuregulin 1)
- RPS6 (ribosomal protein S6)
- CDH13 (cadherin 13)
- MARCKS (myristoylated alanine rich protein kinase C substrate)
- RPL36 (ribosomal protein L36)
- ENO1 (enolase 1)
- CDH2 (cadherin 2)
- ABCA1 (ATP binding cassette subfamily A member 1)
- CANX (calnexin)
- COXFA4L3 (cytochrome c oxidase associated subunit FA4L3)
- RBM39 (RNA binding motif protein 39)
- RPS8 (ribosomal protein S8)
- ITPR1 (inositol 1,4,5-trisphosphate receptor type 1)
- IFI6 (interferon alpha inducible protein 6)
- TIMP1 (TIMP metallopeptidase inhibitor 1)
- SLC38A1 (solute carrier family 38 member 1)
- FAM13A (family with sequence similarity 13 member A)
- PRELID2 (PRELI domain containing 2)
- KDM3A (lysine demethylase 3A)
- KDM2A (lysine demethylase 2A)
- DLG1 (discs large MAGUK scaffold protein 1)
- GNAS (GNAS complex locus)
- FUT8 (fucosyltransferase 8)
- RPL34 (ribosomal protein L34)
- RPL37A (ribosomal protein L37a)
- RPL31 (ribosomal protein L31)
- SQSTM1 (sequestosome 1)
- RPL11 (ribosomal protein L11)
- HLA-B (major histocompatibility complex, class I, B)
- VDAC1 (voltage dependent anion channel 1)
- MECOM (MDS1 and EVI1 complex locus)
- RPL23 (ribosomal protein L23)
- RPLP0 (ribosomal protein lateral stalk subunit P0)
- EDIL3 (EGF like and discoidin domains 3)
- SYT1 (synaptotagmin 1)
- TXNRD1 (thioredoxin reductase 1)
- RPL38 (ribosomal protein L38)
- PKM (pyruvate kinase M1/2)
- RPL32 (ribosomal protein L32)
- FMNL2 (formin like 2)
- SDK1 (sidekick cell adhesion molecule 1)
- RPLP2 (ribosomal protein lateral stalk subunit P2)
- ERO1A (endoplasmic reticulum oxidoreductase 1 alpha)
- LDHA (lactate dehydrogenase A)
- TAS2R14 (taste 2 receptor member 14)
- PARP14 (poly(ADP-ribose) polymerase family member 14)
- RABGEF1 (RAB guanine nucleotide exchange factor 1)
- RBPJ (recombination signal binding protein for immunoglobulin kappa J region)
- S100A10 (S100 calcium binding protein A10)
- ARID4B (AT-rich interaction domain 4B)
- MAP3K2 (mitogen-activated protein kinase kinase kinase 2)
- RHOBTB3 (Rho related BTB domain containing 3)
- ZNF292 (zinc finger protein 292)
- RPS29 (ribosomal protein S29)
- CAMK1D (calcium/calmodulin dependent protein kinase ID)
- HIF1A (hypoxia inducible factor 1 subunit alpha)
- PTGIS (prostaglandin I2 synthase)
- SCD (stearoyl-CoA desaturase)
- SOX4 (SRY-box transcription factor 4)
- UBE2E2 (ubiquitin conjugating enzyme E2 E2)
- PARD3 (par-3 family cell polarity regulator)
- RAI1 (retinoic acid induced 1)
- IFITM3 (interferon induced transmembrane protein 3)
- CYP1B1 (cytochrome P450 family 1 subfamily B member 1)
- TMEM165 (transmembrane protein 165)
